# CRCGN016_MCF10A.WT.HP_24H:P06

Organism: Homo sapiens
Source: Harmonizome dataset Carcinogenome Chemical Perturbation Carcinogenicity Signatures
Set type: small molecule perturbation
Association: gene-small molecule perturbation associations by differential expression of gene following small molecule perturbation
Measurement: gene expression by L1000 assay

benz(a)anthracene 11.13 um perturbation at 24 h in MCF10A.WT.HP (Carcinogenome)

Increased expression (30):
MAPKAPK5, SNAP25, AGR2, LGMN, MICALL1, NSG2, YTHDF1, TIPARP, ACAA1, PPP2R5E, STMN2, PPP1R13B, SRC, PLSCR3, VPREB3, RAB23, SYT1, PELI1, PRELID3B, CACNA2D2, CDK17, EOGT, TOPORS, MIURF, RBBP8,
WASF3, RYR3, LMO3, SPDEF, NDUFAF4

Decreased expression (38):
- DSG2 (desmoglein 2)
- PUF60 (poly(U) binding splicing factor 60)
- CCNB1 (cyclin B1)
- NUP85 (nucleoporin 85)
- VAT1 (vesicle amine transport 1)
- KCTD2 (potassium channel tetramerization domain containing 2)
- TMEM94 (transmembrane protein 94)
- DHRS7 (dehydrogenase/reductase 7)
- SAP30BP (SAP30 binding protein)
- LLGL2 (LLGL scribble cell polarity complex component 2)
- MRPL58 (mitochondrial ribosomal protein L58)
- SUMO4 (small ubiquitin like modifier 4)
- GGA3 (golgi associated, gamma adaptin ear containing, ARF binding protein 3)
- ADI1 (acireductone dioxygenase 1)
- MAPKAPK3 (MAPK activated protein kinase 3)
- MRPS7 (mitochondrial ribosomal protein S7)
- PPP2R3C (protein phosphatase 2 regulatory subunit B''gamma)
- HMG20B (high mobility group 20B)
- CD44 (CD44 molecule (IN blood group))
- NAT9 (N-acetyltransferase 9)
- MPHOSPH8 (M-phase phosphoprotein 8)
- MRPS27 (mitochondrial ribosomal protein S27)
- PCNA (proliferating cell nuclear antigen)
- N4BP2L1 (NEDD4 binding protein 2 like 1)
- GRB2 (growth factor receptor bound protein 2)
- LOC124907090 (ankyrin repeat domain-containing protein SOWAHC-like)
- TM9SF3 (transmembrane 9 superfamily member 3)
- SYT17 (synaptotagmin 17)
- RETN (resistin)
- ALG12 (ALG12 alpha-1,6-mannosyltransferase)
- GDF15 (growth differentiation factor 15)
- PTGES3 (prostaglandin E synthase 3)
- HSPA8 (heat shock protein family A (Hsp70) member 8)
- NVL (nuclear VCP like)
- ATP5PD (ATP synthase peripheral stalk subunit d)
- JPT1 (Jupiter microtubule associated homolog 1)
- IDH3B (isocitrate dehydrogenase (NAD(+)) 3 non-catalytic subunit beta)
- CDR2L (cerebellar degeneration related protein 2 like)
